Gene set: CPC006 HCT116 6H-BRD-K81473043-0.35
Species: Homo sapiens
Database: Enrichr library LINCS L1000 Chem Pert
Set type: genes differentially expressed after treatment with a drug or compound
Resource: https://clue.io/

Up-regulated or higher (85):
HEY1 LIG3 PHGDH RENBP LINC00472 PPIA ALOX5AP IQCH B4GALT4 LAMC3 SHTN1 CLIP1 ARHGEF16 EPS15 FOSL1 SNCA ADAM10 PRKD3 CUL9 CLN3 DICER1 ZNF586 JUN MRPL24 ZFAND5
CD81 CRB1 AURKA ADH5 TDP2 CYP2W1 ARL2BP NREP KDM3A CDHR1 RRN3 CD40 CDT1 ANKRD12 NPAS1 EHD2 NRSN2 ATOSB HSPH1 ADAM18 KCNK15 HAX1 BSPRY HTT HNRNPA3
PPIB PPFIBP2 ADRA1A HBB EGOT CEP72 C6orf62 DTL ITGB5 INF2 DVL1 ATAD2 HSP90B1 EIF3M KNOP1 PPID KCNMA1 CHRD DPM3 STIMATE IFNGR1 B9D2 PTK2B CHML CREM
ATP8A1 IDH3B ECD RITA1 GUF1 POLG2 HSPA1A BAX BEX4 ING1

Down-regulated or lower (79):
DKFZP434A062 TMT1A TDRD3 LAMB4 HNRNPL ASPH LIPA CTSE ASGR2 ZP2 ZSCAN16 AMDHD2 ZNF79 ZSCAN12 FRZB ZNHIT2 OPRM1 TNFRSF21 USP22 PKLR ESS2 RREB1 MTMR1 NPEPL1 SPEN
ZNHIT6 OXCT1 WSB2 GPR65 ZNF10 LINC00260 ZNHIT1 TOP2A MBNL1 ZNHIT3 RPA1 ZNF839 ABCC6 ZNF783 LHX2 ZZEF1 WNT7A HAUS7 JAG2 FUBP1 ZNF821 ZNF787 AKAP6 EPM2A GOLGA2
ZNF593 FHL2 CCND3 NABP2 PEG3 PLEKHH3 RELB JPT2 CA14 ZPBP GABRR2 IPO9 ZYX NFKBIA EGFR SOX11 TP53BP1 CCL5 CARMIL1 BNIP3 ARHGAP28 MMP2 ZRSR2 KEAP1 NRG1
POLR1HASP REEP4 FAT1 AOAH
